GSE225735 1 V 4 ALDOSTERONE HUMAN
Homo sapiens, Enrichr library RummaGEO DrugPerturbations 2025

Study: GSE225735
Set type: genes differentially expressed after treatment with a drug or compound
Resource: https://rummageo.com/

Up-regulated or higher (699):
AASS, ABCA5, ABCA8, ABCB6, ABCB8, ABCC10, ABCC5, ACACB, ACAD11, ACOD1, ACTR8, ADAM10, ADAM22, ADGRG2, AGL, AGO1, AGO2, AGO4, AHCYL2, AKAP9, ALDH6A1, ALDOB, ALG11, ALMS1, ALS2,
ANAPC4, ANKFY1, ANKRD13B, ANKRD17, ANKRD36, ANKRD36B, ANKRD42, ANKRD6, ANKRD61, ANKS1A, AP1G2, APLP2, APPL1, ARFGEF2, ARHGAP21, ARHGEF12, ARID1A, ARID1B, ARMH4, ASH1L, ASPH, ATE1, ATG2B, ATL3, ATP2C1,
ATP6V1A, ATP7A, ATRX, ATXN1L, ATXN7, BAZ2B, BBX, BCAT1, BCHE, BCLAF1, BDP1, BICD2, BICRAL, BIRC6, BLNK, BLTP1, BMPR2, BNIP3, BOD1L1, BPTF, BTBD3, BTBD7, C1D, CA2, CACNA1C,
CACNG8, CADPS2, CAMSAP2, CAPRIN2, CARNS1, CASKIN2, CASP2, CCDC14, CCDC152, CCDC57, CCDC88A, CCDC88B, CCDC93, CCNL1, CCNT2, CD37, CD80, CDC42BPA, CDH2, CDK10, CDK5RAP2, CDKL5, CDON, CEP126, CEP152,
CEP164, CEP250, CEP85L, CHD3, CHTF18, CLCC1, CLCN3, CLCN5, CLDN20, CLTCL1, CNNM2, CNOT1, COL4A1, COL4A2, CPEB2, CPEB4, CPM, CRAMP1, CREB1, CREBBP, CSPP1, CTNNA1, CTNNA2, CUL7, CUL9,
CUX1, CYP46A1, DAAM1, DAND5, DAPK1, DBNL, DBT, DCAF1, DCAF10, DCAF17, DCLK1, DCP1A, DDAH1, DDI2, DDX27, DENND4B, DENND4C, DGCR8, DGKH, DHTKD1, DHX33, DIP2C, DLGAP3, DLX2, DMD,
DMXL2, DNAJC13, DNAJC27, DNAJC6, DOCK9, DOP1A, DPP10, DPY19L1, DPYD, DPYSL2, DSPP, DSTYK, DUSP10, DYNC1H1, DYNC1LI2, DYNC2I1, EBF4, EBLN2, EEF1AKMT3, EFR3B, EIF2B1, EIF3C, EIF4G1, EIF4G3, ELOF1,
EMC1, ENAH, ENTPD1, ENTPD5, EP300, EP400, EPG5, ESRRG, EXOC7, FA2H, FABP3, FAM120A, FAM120C, FAM168A, FAT4, FAXC, FBXL5, FBXL8, FBXW12, FBXW2, FBXW7, FGD1, FGD6, FHIP2B, FIBCD1,
FKBP4, FOXO3B, FRAS1, FRG2C, FRMD4B, GABBR1, GABRG1, GALT, GCAT, GCDH, GCFC2, GCN1, GEMIN5, GGA1, GGA2, GMCL1, GMPPB, GNAS, GNL3L, GOLGA2, GOLGA3, GOLGA4, GOLGA6L7, GOLGA8A, GOLGA8B,
GOLGA8J, GOLGA8N, GOLGB1, GOLIM4, GON4L, GPAM, GPATCH2L, GPR158, GPSM2, GRB14, GSK3B, GSTM2, GTF2I, H1-6, H3-7, HCFC1, HCN3, HDAC6, HDLBP, HEATR1, HEATR5A, HEATR5B, HECTD1, HECTD4, HERC2,
HEY2, HIPK1, HIPK2, HIPK3, HIVEP1, HNRNPH1, HP1BP3, HUWE1, IDE, IGF2R, IL17RD, ILF3, INTS1, INTS11, INTU, IPO9, ISM1, ITGAV, ITPR2, ITPRIPL1, IVNS1ABP, IZUMO1, IZUMO2, JAM2, JMJD1C,
KAT2A, KATNAL1, KCTD20, KICS2, KIF13A, KIF27, KIRREL1, KLF15, KLF17, KLHDC10, KLRB1, KMT2A, KMT2C, KMT2D, KSR1, LAMB1, LARP1, LARS1, LMBR1, LMO7, LNX2, LOC102724560, LPIN2, LPP, LRBA,
LRP6, LTBP1, LUC7L3, MACF1, MAGED2, MAN1A2, MAN2C1, MAP1B, MAP2K6, MAP3K2, MAP3K4, MAPK12, MARF1, MBD6, MDC1, MDGA1, MDN1, MED13L, MED23, MEGF8, MERTK, MIA3, MICAL3, MINK1, MLLT1,
MMAA, MMD2, MPRIP, MROH1, MRTFB, MSH5, MTCL1, MTHFSD, MTMR4, MTOR, MTSS2, MUC15, MYBBP1A, MYCBP2, MYEF2, MYH9, MYO10, MYO5B, MYRIP, N4BP2, NAA25, NAGK, NAPEPLD, NARS2, NAV1,
NBEAL1, NBPF20, NCBP3, NCOA2, NCOA3, NCR3LG1, NECTIN3, NEFL, NETO2, NFAT5, NIPAL1, NKTR, NLGN2, NLK, NLRP4, NNT, NOMO1, NPHP3, NPIPB4, NPIPB5, NPNT, NPR2, NPTXR, NR2C2, NR2E1,
NR3C1, NR4A3, NREP, NSD1, NSD3, NUDT16, NUFIP1, NUMA1, NUP188, NXPE3, ODF2, OGDH, ONECUT2, OR51D1, OSBPL1A, OXCT1, PAN3, PARP11, PATJ, PAXBP1, PCDHA4, PCLO, PCNT, PCNX1, PCNX4,
PCSK7, PCYOX1, PDCD11, PDP2, PEAK1, PEG3, PER3, PFKFB2, PHACTR4, PHC3, PHKA2, PHKB, PHLPP2, PICK1, PIGG, PIGM, PIK3C2A, PIK3C2B, PIK3C2G, PIKFYVE, PLCE1, PLCG1, PLEKHA1, PLG, PLS3,
PLXDC2, PNISR, PNMA2, PNMA8B, PNN, POGLUT3, POGZ, POLE, POLI, POLR1A, POLR1G, POLR3A, POM121, POU6F1, PPAN-P2RY11, PPARA, PPM1L, PPP1R13B, PPP2R3A, PPP2R3B, PRDM10, PRKCSH, PRKD3, PRKDC, PROK1,
PRR14L, PRR16, PRRC2B, PRUNE2, PTGDR, PTGES, PTGES2, PTPN23, PTPN4, PUM1, PXK, PYGB, PYGO1, QTRT1, RAB3C, RAD52, RALB, RALGAPA2, RANBP2, RAP1A, RASA2, RASSF3, RASSF8, RBM15, RBM26,
RBM28, RBM47, RBM6, RC3H2, RCOR3, RECK, REL, REV3L, RFX7, RGS7BP, RIC1, RIC3, RIMKLA, RNF168, RNF213, RNPC3, RPAP1, RREB1, RRN3, RRP12, RRP1B, RSF1, SAMD5, SAMD9L, SASH1,
SATB2, SAXO6, SCAF11, SCAI, SCD5, SCMH1, SCRN1, SCYL2, SDK2, SEC16A, SEL1L, SEMA6D, SERPINA2, SETD1A, SETD2, SETX, SFI1, SLC10A4, SLC16A7, SLC22A3, SLC25A15, SLC26A1, SLC27A1, SLC30A10, SLC35E3,
SLC36A1, SLC44A5, SLC4A7, SLC60A2, SLC6A4, SLC6A9, SLC7A2, SLC9A3, SLX4, SMCR8, SMG1, SNAI2, SNAP25, SNAPC4, SNRNP70, SNRPD3, SNTA1, SON, SORBS2, SPATA13, SPDYE2, SPECC1L, SPG11, SPIRE1, SQLE,
SRCAP, SRPX, SRRM1, SRRM2, ST3GAL6, ST8SIA5, STARD8, STARD9, STIMATE, STK36, STK38, STK39, STK4, STK40, STRIP1, STS, STXBP5L, SUDS3, SV2B, SYAP1, SYCP2L, SYNE2, SYNJ1, SYNRG, SZT2,
TAB3, TACC1, TAFA4, TANC2, TBC1D32, TBC1D4, TCF25, TEAD1, TECPR2, TENM1, TET1, TET3, TFDP2, TGFBR2, THBS3, THRAP3, THSD8, TJP1, TLE4, TLL1, TMEM131, TMEM181, TMEM192, TMEM25, TMEM47,
TMEM63C, TMEM94, TNPO2, TOP1, TPMT, TRAPPC10, TRIM44, TRIP12, TRMT2B, TRO, TRPM3, TRPM7, TRRAP, TSC1, TSC2, TTC3, TTL, TTPAL, TUB, TUBE1, TULP4, UBN2, UBP1, UBQLN4, UBR2,
UBR3, UBR4, ULK4, URB1, USF3, USP13, USP34, UTP20, UVSSA, VLDLR, VPS13C, VPS13D, VPS53, VSNL1, WASF3, WASHC2C, WDR27, WDR90, WNK3, WNT5A, WWC2, WWC3, WWP1, XIAP, XPO5,
YAP1, YARS1, ZBED6, ZBP1, ZBTB11, ZBTB20, ZBTB25, ZBTB40, ZBTB47, ZBTB5, ZBTB8B, ZC3H12C, ZC3H13, ZC3H14, ZC3H6, ZC3HAV1, ZFHX3, ZFP36L2, ZFYVE26, ZHX3, ZKSCAN1, ZMAT3, ZNF106, ZNF142, ZNF195,
ZNF202, ZNF236, ZNF25, ZNF318, ZNF337, ZNF33A, ZNF347, ZNF397, ZNF445, ZNF512B, ZNF514, ZNF559-ZNF177, ZNF620, ZNF621, ZNF641, ZNF69, ZNF704, ZNF711, ZNF81, ZNF836, ZNF84, ZNF883, ZNG1A, ZSWIM8

Down-regulated or lower (676):
AAAS, AAMP, AAR2, ABCG2, ABHD12, ADAM20, ADAM32, ADD2, AGPAT2, AGRN, AGRP, AIF1L, AKNA, AKR1C1, ALAS1, ALDH2, ALDH8A1, ALG14, ALG3, ALPK3, AMDHD1, AMZ1, ANAPC10, AP2A1, APOBEC3B,
ARF1, ARFGAP3, ARHGAP27, ARHGAP40, ARPC1A, ASB13, ASB2, ASB5, ASPN, ASS1, ATF4, ATG13, ATG4D, ATP2A3, ATP4B, ATP5F1C, ATP5MG, ATP6V0B, ATP6V0E2, ATP6V1F, ATRAID, AUP1, AURKAIP1, AVIL, AXDND1,
B2M, B4GALT5, BAG3, BCAS4, BCL7B, BHLHE40, BIK, BIN1, BIRC3, BLOC1S3, BOLA3, BST2, BTN3A2, BUB1B-PAK6, C11orf86, C17orf107, C1orf115, C1R, C3, C4A, C6orf47, CABP1, CACNA1H, CADM4, CAPN2,
CAPN8, CARMIL1, CBLL2, CCDC12, CCDC17, CCDC187, CCDC89, CCN3, CD200R1L, CD226, CD276, CD59, CD63, CD79A, CD79B, CD82, CD9, CDC42EP3, CDIPT, CDT1, CEBPB, CELA3A, CFAP20, CFAP251, CHMP1A,
CHMP4B, CHRNA6, CHST14, CHST15, CHST7, CILP2, CKLF, CLCN1, CLEC18B, CLEC1B, CLSTN3, CMTM5, CNNM3, COA5, COL3A1, COL5A3, COPS3, COQ8A, CORO7-PAM16, COX4I1, COX5B, COX7B2, COXFA4L2, CPZ, CRCP,
CRYBB1, CSPG5, CSRNP1, CST2, CST3, CTSB, CTSH, CX3CL1, CXCL14, CXCL16, CYP11B2, CYP21A2, CYP26A1, CYP2C18, CYRIB, DAPL1, DCAF4L1, DCTN6, DDB2, DDN, DDOST, DDR1, DIRAS1, DMRT1, DMRTA2,
DNAH17, DNAJC12, DOLK, DOLPP1, DPEP1, DPM2, DPM3, DPP4, DQX1, DTNBP1, DUSP5, DUSP6, ECE1, EEIG1, EFNA2, EGFL7, EGR1, EHF, EIF1, EMC10, EMC6, EMC7, ENO2, ENPP3, EPHA10,
EPHB4, ERCC1, ERGIC3, ERP44, ETV5, EXT1, EZHIP, FAM110D, FAM131C, FAM20A, FCHO1, FGF18, FITM1, FLOT1, FRZB, FST, GALP, GARIN1B, GCNA, GDNF, GET3, GFER, GH1, GJB5, GJB7,
GKN1, GLMN, GMDS, GML, GNG11, GOLM1, GP5, GPC1, GPER1, GPHB5, GPNMB, GPR101, GPR151, GPR68, GRB10, GRINA, GRM2, GRM8, GRTP1, H2AC25, H2AX, HADHA, HAGH, HAGHL, HBP1,
HCLS1, HEXA, HEXB, HLA-A, HLA-B, HLA-C, HLA-F, HMMR, HNRNPC, HOOK3, HOXA7, HPS6, HSD17B3, HSD3B2, HSPB2, HSPE1-MOB4, HTR4, HTRA3, IDS, IFI6, IFIH1, IFIT1, IGFBP4, IGFL2, IL13RA2,
IL16, IL20RB, IL4R, IL6R, IMPG2, IQCN, IRF1, IRF2, IRF2BP1, ISCA2, ISG20, ISLR, ITGA1, ITM2C, JMJD6, KAZN, KCNC2, KCND2, KCNE3, KCNQ1, KCNQ4, KDELR1, KIAA2013, KITLG, KLHDC8B,
KLK6, KLRC1, KRT33A, KRT5, LAPTM4B, LCP2, LEFTY2, LHX3, LIMK1, LIPN, LMAN2, LRRC32, LRRC66, LSM7, LUM, LXN, LY6E, LY6G6F, LY96, LYG2, LYN, LYPLA2, LYRM2, LYVE1, MAFB,
MAGEA12, MAL2, MAML3, MAN1A1, MANBAL, MAP3K7CL, MAP4K2, MAPK11, MATN2, MC2R, MCEMP1, MDH1, MED27, MED29, MEGF11, MELTF, MESD, MFGE8, MGP, MICB, MIF4GD, MINDY4, MMP11, MMP8, MRFAP1,
MRPL21, MRPL46, MRPL57, MRPS18B, MRPS2, MRPS35, MSRB3, MSX2, MTA2, MTX2, MUCL1, MUL1, MYB, MYCBP2, MYDGF, MYH7, MYL12B, MYLK2, MYO1E, MYO3A, N4BP2L1, NAIP, NAP1L4, NAV2, NDRG4,
NDUFB11, NECTIN2, NELL2, NENF, NFATC4, NFYC, NINJ1, NKAPL, NMI, NOP53, NOTUM, NPC1L1, NPC2, NPIPB12, NPTX2, NR1H2, NR2E3, NR4A2, NSMCE3, NTN1, NTS, NUCB1, NUCB2, NUP88, NXN,
OAS1, OBP2B, OIT3, OLFM2, OR8H1, OSBPL10, OSMR, OTOA, OVOL3, OXLD1, P2RX2, P2RY14, P3H2, P3H4, PALM2AKAP2, PARP8, PARVB, PBXIP1, PCSK5, PDCD6, PDE6G, PDRG1, PDXP, PDZD2, PEDS1,
PELO, PERP, PFDN5, PFN1, PGA5, PHC2, PHETA1, PHEX, PHF24, PHLDA2, PHYHIPL, PIGT, PIM3, PINK1, PIP5K1B, PITHD1, PITPNM1, PKD1L3, PLA2G15, PLA2G4C, PLA2G4D, PLCG2, PLEK2, PLEKHB1, PLEKHO2,
PLET1, PLIN3, PLIN4, PLK2, PLP2, PLPPR2, PMAIP1, PMM1, POLE2, POU5F1B, PPIB, PPM1H, PPP1R15A, PPP1R16B, PPP6R1, PRADC1, PRCC, PRDX4, PRG2, PRICKLE1, PRKCA, PRKCSH, PROCR, PROM1, PROS1,
PRR7, PRSS56, PSMB8, PSME1, PSTPIP1, PTPMT1, PTPRA, PTPRE, PTRHD1, PWWP3B, PYGM, RAB1B, RAB4B, RAI1, RANGAP1, RAPGEF4, RAPSN, RASEF, RASL10B, RASL11A, RBP5, RCE1, REELD1, REEP6, REG1A,
REG3A, REPIN1, RET, REXO1, RGS4, RHOG, RIPOR3, RITA1, RNASEH2A, RNASEK, RNF167, RNF19B, RNF5, RPL13A, RPL17-C18orf32, RPL18A, RPL7A, RPLP2, RPN2, RPS11, RPS15A, RPS21, RPS9, RPUSD2, RTCA,
RUNX1, RUNX2, S100B, SACK1C, SAMD4B, SAPCD2, SAT2, SCAMP2, SCGB1C2, SCN3B, SDC2, SDC3, SDC4, SDF4, SDHA, SDHAF1, SEC11A, SEC14L2, SELPLG, SEMA4B, SEMA4G, SEMA7A, SERPINA3, SERPINE2, SERPINF1,
SF3B2, SF3B4, SH2D5, SH3BP1, SH3GL1, SLC1A1, SLC22A1, SLC22A14, SLC25A2, SLC25A31, SLC26A11, SLC35D3, SLC38A8, SLC39A1, SLC39A7, SLC44A3, SLC48A1, SLC5A11, SLC6A12, SLC6A13, SLC7A8, SLPI, SMARCD2, SMIM26, SMIM29,
SMIM3, SMIM32, SMLR1, SNTB1, SOCS2, SOX8, SP6, SPAM1, SPDYA, SPIB, SPON2, SPRED2, SPRY4, SPRYD3, SPTBN5, SSH3, STAMBPL1, STARD3, STIM2, STRA6, STRN4, SULT1A1, SULT1A3, SURF4, SURF6,
SUSD2, SYNGR2, SYNGR3, SZRD1, TAGLN2, TAPBPL, TAS2R13, TAS2R14, TAS2R19, TAS2R30, TAS2R46, TBC1D26, TBCC, TEK, TENT5C, TEX11, TGFB1, TGFBI, THEM6, THOC3, THY1, TIGIT, TLE3, TLL2, TM6SF2,
TM7SF3, TMED1, TMED3, TMED4, TMED9, TMEM208, TMEM250, TMEM37, TMEM53, TMPRSS9, TMUB1, TMX2, TNFAIP3, TNFRSF1A, TNFRSF1B, TNFRSF6B, TNFRSF8, TNNC1, TNXB, TOMM34, TP53I13, TPBG, TPST1, TPT1, TRAP1,
TRIB1, TRIM50, TRIR, TRNP1, TRPC7, TSC22D1, TSC22D4, TSEN34, TSPAN1, TSPAN18, TSPO, TUBB4A, TUBB4B, TWIST1, UBALD2, UBXN1, UGCG, UNC5C, UQCC4, UTP14C, UTS2, VAMP8, VASP, VDAC2, VEGFD,
VKORC1, VPREB3, VPS37C, VPS72, VSIR, VSTM5, VWCE, WASF2, WBP2, WNT16, XKR6, YIF1A, YIPF3, YRDC, ZBED8, ZDHHC12, ZFAND3, ZFYVE27, ZIC5, ZMYM5, ZNF197, ZNF428, ZNF48, ZNF581, ZNF627,
ZNF777
